Prestwick-689-7173
Homo sapiens, Harmonizome dataset CMAP Signatures of Differentially Expressed Genes for Small Molecules

Set type: small molecule perturbation
Association: gene-small molecule associations by differential expression of gene following small molecule perturbation
Measurement: gene expression by microarray

Increased expression (99):
- RNF6 (ring finger protein 6)
- TNK2 (tyrosine kinase non receptor 2)
- HP1BP3 (heterochromatin protein 1 binding protein 3)
- ESR1 (estrogen receptor 1)
- KRIT1 (KRIT1 ankyrin repeat containing)
- DNAJB4 (DnaJ heat shock protein family (Hsp40) member B4)
- PPM1F (protein phosphatase, Mg2+/Mn2+ dependent 1F)
- RAD51B (RAD51 paralog B)
- SP100 (SP100 nuclear body protein)
- PDCD2 (programmed cell death 2)
- PPP5C (protein phosphatase 5 catalytic subunit)
- NR4A2 (nuclear receptor subfamily 4 group A member 2)
- ALDH4A1 (aldehyde dehydrogenase 4 family member A1)
- AKR1C2 (aldo-keto reductase family 1 member C2)
- DYRK3 (dual specificity tyrosine phosphorylation regulated kinase 3)
- STBD1 (starch binding domain 1)
- MIIP (migration and invasion inhibitory protein)
- COQ7 (coenzyme Q7, hydroxylase)
- DNAI2 (dynein axonemal intermediate chain 2)
- MED20 (mediator complex subunit 20)
- A1CF (APOBEC1 complementation factor)
- BCKDHB (branched chain keto acid dehydrogenase E1 subunit beta)
- GBP2 (guanylate binding protein 2)
- TTLL1 (TTL family tubulin polyglutamylase complex subunit L1)
- OGFOD2 (2-oxoglutarate and iron dependent oxygenase domain containing 2)
- ARHGEF10 (Rho guanine nucleotide exchange factor 10)
- IFT140 (intraflagellar transport 140)
- CSE1L (chromosome segregation 1 like)
- DICER1 (dicer 1, ribonuclease III)
- PDE8B (phosphodiesterase 8B)
- ACTG2 (actin gamma 2, smooth muscle)
- OR7E47P (olfactory receptor family 7 subfamily E member 47 pseudogene)
- FZR1 (fizzy and cell division cycle 20 related 1)
- PCM1 (pericentriolar material 1)
- PRKCH (protein kinase C eta)
- SECTM1 (secreted and transmembrane 1)
- SAFB2 (scaffold attachment factor B2)
- APOM (apolipoprotein M)
- TNFRSF10B (TNF receptor superfamily member 10b)
- OSGEPL1 (O-sialoglycoprotein endopeptidase like 1)
- RNF121 (ring finger protein 121)
- IFNA14 (interferon alpha 14)
- RASA3 (RAS p21 protein activator 3)
- RARG (retinoic acid receptor gamma)
- CCNO (cyclin O)
- PTAFR (platelet activating factor receptor)
- PMS2P2 (PMS1 homolog 2, mismatch repair system component pseudogene 2)
- L3MBTL1 (L3MBTL histone methyl-lysine binding protein 1)
- RBM3 (RNA binding motif protein 3)
- S100A9 (S100 calcium binding protein A9)
- AKAP5 (A-kinase anchoring protein 5)
- ZNF473 (zinc finger protein 473)
- DBT (dihydrolipoamide branched chain transacylase E2)
- ARC (activity regulated cytoskeleton associated protein)
- LOXL3 (lysyl oxidase like 3)
- CYP26A1 (cytochrome P450 family 26 subfamily A member 1)
- SRI (sorcin)
- PPP4R3A (protein phosphatase 4 regulatory subunit 3A)
- PTBP3 (polypyrimidine tract binding protein 3)
- BIRC3 (baculoviral IAP repeat containing 3)
- AQP3 (aquaporin 3 (Gill blood group))
- PSD3 (pleckstrin and Sec7 domain containing 3)
- GJB3 (gap junction protein beta 3)
- PACS1 (phosphofurin acidic cluster sorting protein 1)
- VARS1 (valyl-tRNA synthetase 1)
- SNAPC2 (small nuclear RNA activating complex polypeptide 2)
- NRF1 (nuclear respiratory factor 1)
- SUGP1 (SURP and G-patch domain containing 1)
- WLS (Wnt ligand secretion mediator)
- MAGOH2P (mago homolog 2, pseudogene)
- ZNF365 (zinc finger protein 365)
- PRPF18 (pre-mRNA processing factor 18)
- PSPH (phosphoserine phosphatase)
- WAS (WASP actin nucleation promoting factor)
- TRAF3 (TNF receptor associated factor 3)
- TACR3 (tachykinin receptor 3)
- IRF6 (interferon regulatory factor 6)
- SLC35A2 (solute carrier family 35 member A2)
- CITED2 (Cbp/p300 interacting transactivator with ED-rich tail 2)
- TMEM70 (transmembrane protein 70)
- CD79B (CD79b molecule)
- DNAJB12 (DnaJ heat shock protein family (Hsp40) member B12)
- PTPRCAP (protein tyrosine phosphatase receptor type C associated protein)
- QKI (QKI, KH domain containing RNA binding)
- RPL13 (ribosomal protein L13)
- PGGHG (protein-glucosylgalactosylhydroxylysine glucosidase)
- CATSPERZ (catsper channel auxiliary subunit zeta)
- SLC25A21 (solute carrier family 25 member 21)
- PATZ1 (POZ/BTB and AT hook containing zinc finger 1)
- ADGRA2 (adhesion G protein-coupled receptor A2)
- PDE6B (phosphodiesterase 6B)
- TAF13 (TATA-box binding protein associated factor 13)
- NEAT1 (nuclear paraspeckle assembly transcript 1)
- HMGCS1 (3-hydroxy-3-methylglutaryl-CoA synthase 1)
- THBD (thrombomodulin)
- MVD (mevalonate diphosphate decarboxylase)
- CASP3 (caspase 3)
- MAX (MYC associated transcriptional regulator X)
- SIK2 (salt inducible kinase 2)

Decreased expression (100):
ZNF268, MRM1, H2BC17, SLC12A8, BBS10, MED15, VGF, IRF9, FOXA1, STRN4, USP5, USP6NL, ZNF701, RTL10, MAST3, IMPA1, PCSK7, PNPLA6, SLC2A8, CHST8, CGREF1, RIBC2, ZFP36, TRAPPC2, LOXL1,
CIRSR, VWA1, YEATS4, NUP62CL, INPPL1, PLEKHO1, ITPRID2, CARD8, GRAMD4, TBX19, MXD3, KMT5A, ATP7B, RNF25, GTPBP6, CUEDC1, AHDC1, TRPC4AP, STAG3, EIF5A2, ANKRD40, SLC41A3, BCL7B, PPP1R3C, NOTCH1,
SLC9A1, NES, H2AC14, KAT2A, SNX15, ATAD5, PPIP5K1, DDX43, TGFBRAP1, AMPD2, RAPGEFL1, PLD2, IRF2BP1, SUSD4, ZNF408, TRAPPC11, RECQL4, CORO1A, RAB3IL1, EVPL, TRIM25, MAN2B1, VPS39, BTBD2, FKBP5,
PACSIN3, SLC35C1, TMUB2, PTPRG, HPS6, REPS2, MINDY3, DNA2, VASH2, SUPT3H, SCD5, ELMO3, TMSB15B, CHST12, TRIM52, TLN1, DUSP8, NBEAL2, PC, MCMBP, DNAJC17, ANO10, TRAPPC14, CCZ1B, MPI
